Gene list: raubasine-6360
Species: Homo sapiens
Database: Harmonizome dataset CMAP Signatures of Differentially Expressed Genes for Small Molecules
Set type: small molecule perturbation
Association: gene-small molecule associations by differential expression of gene following small molecule perturbation
Measurement: gene expression by microarray

Increased expression (100):
- SLC7A8 (solute carrier family 7 member 8)
- TBCD (tubulin folding cofactor D)
- CC2D1A (coiled-coil and C2 domain containing 1A)
- ATP8A1 (ATPase phospholipid transporting 8A1)
- NOX1 (NADPH oxidase 1)
- OSGIN2 (oxidative stress induced growth inhibitor family member 2)
- IL5RA (interleukin 5 receptor subunit alpha)
- HLA-DOA (major histocompatibility complex, class II, DO alpha)
- CIB2 (calcium and integrin binding family member 2)
- JPH3 (junctophilin 3)
- CTNS (cystinosin, lysosomal cystine transporter)
- ALDH1L1 (aldehyde dehydrogenase 1 family member L1)
- RNF122 (ring finger protein 122)
- RIMS3 (regulating synaptic membrane exocytosis 3)
- HLA-DPA1 (major histocompatibility complex, class II, DP alpha 1)
- DVL2 (dishevelled segment polarity protein 2)
- YIPF4 (Yip1 domain family member 4)
- TRAPPC14 (trafficking protein particle complex subunit 14)
- PPP1R3D (protein phosphatase 1 regulatory subunit 3D)
- RPL13P5 (ribosomal protein L13 pseudogene 5)
- RAD54L2 (RAD54 like 2)
- NPTXR (neuronal pentraxin receptor)
- PPARD (peroxisome proliferator activated receptor delta)
- WDR25 (WD repeat domain 25)
- GRAMD1C (GRAM domain containing 1C)
- MLLT10 (MLLT10 histone lysine methyltransferase DOT1L cofactor)
- RIPOR2 (RHO family interacting cell polarization regulator 2)
- NRXN3 (neurexin 3)
- ADGRL3 (adhesion G protein-coupled receptor L3)
- SUSD5 (sushi domain containing 5)
- SELENOP (selenoprotein P)
- PDLIM3 (PDZ and LIM domain 3)
- APOBEC3G (apolipoprotein B mRNA editing enzyme catalytic subunit 3G)
- EDIL3 (EGF like and discoidin domains 3)
- TREX1 (three prime repair exonuclease 1)
- DTNA (dystrobrevin alpha)
- APBB2 (amyloid beta precursor protein binding family B member 2)
- FCGR2A (Fc gamma receptor IIa)
- TSPAN2 (tetraspanin 2)
- DCAF11 (DDB1 and CUL4 associated factor 11)
- ZER1 (zyg-11 related cell cycle regulator)
- LOC81691
- ZNF334 (zinc finger protein 334)
- TBC1D30 (TBC1 domain family member 30)
- VWA1 (von Willebrand factor A domain containing 1)
- SNAPC4 (small nuclear RNA activating complex polypeptide 4)
- EFNB3 (ephrin B3)
- TM4SF1 (transmembrane 4 L six family member 1)
- PRELP (proline and arginine rich end leucine rich repeat protein)
- CALM1 (calmodulin 1)
- SLC1A7 (solute carrier family 1 member 7)
- ALDH4A1 (aldehyde dehydrogenase 4 family member A1)
- IFT122 (intraflagellar transport 122)
- EML2 (EMAP like 2)
- NAB2 (NGFI-A binding protein 2)
- LYL1 (LYL1 basic helix-loop-helix family member)
- REST (RE1 silencing transcription factor)
- IBSP (integrin binding sialoprotein)
- IL2 (interleukin 2)
- MAPRE2 (microtubule associated protein RP/EB family member 2)
- H1-3 (H1.3 linker histone, cluster member)
- ASCL1 (achaete-scute family bHLH transcription factor 1)
- GJA8 (gap junction protein alpha 8)
- CACNA1I (calcium voltage-gated channel subunit alpha1 I)
- ACTR8 (actin related protein 8)
- IGHG1 (immunoglobulin heavy constant gamma 1 (G1m marker))
- DZIP1 (DAZ interacting zinc finger protein 1)
- ADGRA2 (adhesion G protein-coupled receptor A2)
- APBB3 (amyloid beta precursor protein binding family B member 3)
- RPL35A (ribosomal protein L35a)
- IGHM (immunoglobulin heavy constant mu)
- MUC3A (mucin 3A, cell surface associated)
- FCER1A (Fc epsilon receptor Ia)
- LDB1 (LIM domain binding 1)
- HOXB5 (homeobox B5)
- NDUFA5 (NADH:ubiquinone oxidoreductase subunit A5)
- TRPC1 (transient receptor potential cation channel subfamily C member 1)
- GLYR1 (glyoxylate reductase 1 homolog)
- MAPK8 (mitogen-activated protein kinase 8)
- CYFIP2 (cytoplasmic FMR1 interacting protein 2)
- TMF1 (TATA element modulatory factor 1)
- SERGEF (secretion regulating guanine nucleotide exchange factor)
- OR2F1 (olfactory receptor family 2 subfamily F member 1)
- MXRA8 (matrix remodeling associated 8)
- TBXA2R (thromboxane A2 receptor)
- STK16 (serine/threonine kinase 16)
- N4BP1 (NEDD4 binding protein 1)
- UCP2 (uncoupling protein 2)
- CTNND2 (catenin delta 2)
- DBF4B (DBF4B-CDC7 kinase regulatory subunit)
- SLC67A1 (solute carrier family 67 member 1)
- SLC2A5 (solute carrier family 2 member 5)
- CUL7 (cullin 7)
- RAD50 (RAD50 double strand break repair protein)
- TIMM8A (translocase of inner mitochondrial membrane 8A)
- SUN1 (Sad1 and UNC84 domain containing 1)
- DNAAF1 (dynein axonemal assembly factor 1)
- KMT5A (lysine methyltransferase 5A)
- VAMP2 (vesicle associated membrane protein 2)
- MINK1 (misshapen like kinase 1)

Decreased expression (99):
IRF6, RAB20, TBL3, BTF3P12, METTL25B, ZNF675, PCSK7, ZNF528, CCDC9, S100A3, KRT6A, H2AC14, EMSY, SPATA2L, IL11RA, PDXDC1, SPAG4, TCTN1, ALS2CL, IL15RA, ATP6V1H, SCG2, HIRA, MFGE8, AKR1B1,
INO80D, EGF, SSBP3, SH3GLB2, MAPK12, CNNM4, STX1A, ERF, DRC8, PALMD, FCGRT, BEX1, ZNHIT2, QTRT1, NT5M, TEAD3, POMT2, AP1B1, GUCY1A1, CNKSR1, HMOX1, GMEB1, CXCL3, SMG9, EYA4,
GIT1, ADGRG2, CXCL2, HOXA6, PROSER1, PC, P2RX4, MICALL2, NDRG4, DEF6, B3GNT2, CNIH3, FBXW7, USP5, DHX38, SLC46A3, DHDDS, PALS2, MATN3, TM7SF2, BCL11B, CIRSR, ACADS, OVGP1, TIMM50,
ZKSCAN3, PRMT7, FBXL6, GIT2, PCBP4, PLCB3, URGCP, MAP7D1, GRAMD1B, LZTR1, HIVEP3, C5, GSR, CAPN15, HOMER2, GFPT2, ALPK1, MAST3, PRPH, TSC22D4, ALDH2, ABHD4, FOXC1, LIMS2
